KU-C104256
Homo sapiens, Enrichr library LINCS L1000 Chem Pert Consensus Sigs

Set type: genes differentially expressed after treatment with a drug or compound
Resource: https://maayanlab.cloud/sigcom-lincs/#/Download

Up-regulated or higher (248):
A2M, ACAA1, ACAA2, ACAT2, ACKR3, ACP6, ACSL1, ADA2, ADAMTS3, ADGRA3, ADGRG6, AEBP1, AGPAT5, AGR2, AK1, AKR7A2, ALDH1A1, AMPH, ANGPT2, APOBEC3A, AQP9, ARG2, ARHGDIB, ARHGEF40, ASL,
ASPN, ATAD2, ATP6V0E2, ATP6V1D, AURKB, AUTS2, BANP, BCL3, BGN, CANT1, CAPN6, CAPNS1, CASP2, CCR1, CD84, CD93, CDCA4, CDK2AP1, CELF2, CHEK1, CHEK2, CHP1, CHPT1, COG2, COL3A1,
COL5A1, COL9A2, COL9A3, COPS7A, CRELD2, CRIP2, CTH, CTSK, CUX2, CX3CR1, CXCL1, CXCL6, CYC1, DCPS, DCXR, DDX3Y, DHCR24, DHRS9, DIO2, DLD, DNAJC12, DNMT3B, DUOX2, DUSP1, EFHD1,
EFHD2, EFNA1, EIF1AY, EPB41L3, EPB41L4B, ERG, FAM13A, FAR2, FCGBP, FLI1, FRAT2, FXYD5, FYB1, GASK1B, GIMAP4, GIMAP6, GUCY1A1, HAL, HCLS1, HERC5, HILPDA, HIPK3, HK2, HLA-DPB1, HMG20B,
HSPA1A, HSPA6, HSPB8, ICAM1, IFI44, IFI44L, IFIT1, IKZF1, IL13RA2, INPP4B, INSR, IQCE, IQGAP2, ISG15, ITGA6, ITM2A, ITPK1, IVD, KAZN, KCNJ16, KDM5D, KHDRBS3, KLHL21, L1TD1, LAPTM5,
LASP1, LCP2, LPIN1, LSP1, LTB, LUM, MAN1C1, MARCKS, MARCKSL1, MBP, MCAM, MCTP1, MFAP2, MINDY1, MLPH, MOAP1, MPC1, MSMB, MTA1, MUC2, MUC4, MUC5AC, MXRA5, MYO5C, NCOR2,
NEBL, NEFH, NEFM, NFIB, NPY1R, NR2F1, NR2F6, NRN1, NUP50, OCEL1, P2RY13, PACSIN2, PAEP, PARP12, PCSK1, PDE4DIP, PIH1D1, PIK3CD, PITPNC1, PLA2G2A, PLBD1, PLK1, PLS3, POLG2, POLR2I,
PON3, PRUNE2, PTPRN2, PVALB, PXDN, QDPR, RETREG1, RGS1, RGS3, RHOB, RNASET2, RNF125, RPS4Y1, RPS6KA2, S100A10, S100A11, S100B, SAMHD1, SAMSN1, SCNN1A, SCO2, SELE, SEMA4C, SH3BGRL3, SH3BP4,
SHB, SIGIRR, SLC12A7, SLC27A2, SMAD1, SNX10, SNX7, SORD, SORL1, SOX11, SOX9, SPAG6, SPATS2L, SPINK4, SRD5A1, SREBF1, ST6GAL1, STK10, SULT1B1, TAF9B, TBC1D16, TCTA, TDO2, TEAD4, TENT5A,
TLR4, TMEM135, TMEM47, TNFRSF1B, TNFSF10, TNIP1, TRIM22, TRIM36, TSPAN13, TSPAN8, TSPO, TTC39A, TTLL12, TXNL4A, TYRP1, UCP2, USP9Y, VAMP1, VNN1, VPS28, YME1L1, ZMYND8, ZNF589

Down-regulated or lower (244):
ABCC3, ABCC4, ADAM9, ADAMTS1, ADCY9, ADH5, ADM, AKR1B1, AKR1C1, AKR1C2, ALCAM, AMIGO2, ANK2, ANPEP, AOX1, APLP2, AREG, ASAH1, ATP2B1, B4GALT4, BAMBI, BANK1, BCL11A, BTG2, C3,
C7, CA11, CA12, CAMK2N1, CCL13, CCL17, CCL19, CCL22, CD1A, CD1B, CD1C, CD1E, CD44, CDC20, CDC25B, CDK6, CDKN1A, CDKN2C, CEACAM6, CGRRF1, CHRNA3, CKS2, CLC, CLEC10A, CLEC11A,
CLGN, CLIC2, CNIH4, COCH, COL4A5, COL4A6, COL5A2, COLEC12, COMP, CPM, CR2, CRLF1, CSNK1A1, CST1, CSTA, CTSB, CTSH, CTSV, CYB5A, CYP1B1, DDX10, DDX21, DIPK1A, DKK1, DLX5,
DNAJA3, DNTT, DOCK9, DSE, DSG3, DUSP5, EAF2, EDEM1, EFEMP1, EIF1AX, ELF5, ELOVL1, EPHX1, F13A1, FADS1, FAT2, FBN2, FEZ1, FILIP1L, FIS1, FOLR1, FOLR2, FOXF2, FSD1, FTH1,
FXYD2, FZD7, G0S2, GAS6, GOLT1B, GPATCH8, GREM1, GSDME, GSTP1, HACD2, HBB, HLA-DOB, HLA-DQA1, HMGB1, HMGCS1, HOPX, HSD11B1, ID4, IDO1, IER5, IFI30, IGFBP2, IL1R1, IL7R, INSIG1,
IPO13, KCNJ15, KDM6A, KIAA0753, KRT14, KRT15, KRT17, KRT23, KRT5, KYNU, LAMP2, LAMP3, LAT2, LMO4, LPAR1, LY75, MALL, MAP4K4, MBOAT7, MEA1, MEIS2, MET, METAP1, MMD, MME,
MPP1, MPRIP, MRPS16, NEO1, NETO2, NFATC3, NFE2L2, NPY, NRGN, NRP1, NT5E, NUP85, NVL, P3H2, PALLD, PCK2, PCNP, PDGFC, PENK, PERP, PLAT, PLAU, PLK2, PPP1R3C, PPP3CB,
PRG2, PRKAR2B, PRPF4, PSAP, PSD3, PUDP, RAB9A, RAD23B, RCAN1, REEP1, RNASE1, RNF6, ROBO1, S100A8, S100A9, SC5D, SCGB1D2, SCGB2A1, SCGB2A2, SCPEP1, SERPINE2, SFN, SFRP1, SGK1, SLAMF1,
SLC16A1, SLC30A1, SLC38A2, SLC4A4, SLC9A6, SLCO3A1, SMC1A, SMNDC1, SMURF2, SMYD3, SNX11, SPAG9, SPINK1, SPRED2, SRC, SSBP2, STK17A, TF, TFPI, TFPI2, TFRC, TGFBI, THBS1, TIMM8B, TIMP1,
TLE4, TM4SF20, TMEM100, TMEM14B, TNFRSF12A, TOR3A, TP63, TSPAN5, TSPAN7, TXNIP, UBA1, UPK1A, VCAN, VEGFC, VTCN1, WNT5A, ZBED2, ZNF586, ZRSR2
